# Identification Transcriptional Targets Fgf20 GSE110459 1

Organism: Mus musculus
Source: Enrichr library RNAseq Automatic GEO Signatures Mouse
Set type: genes differentially expressed between conditions of a GEO RNA-seq study

Up-regulated or higher (250):
Hmga1, Irs2, Myot, Gch1, Pakap, Klhl13, Ptpn12, Nab2, RP23-385F3.1, Cdca7, Pitx1, Flnc, Plce1, Etv5, Synpo2l, Frem2, Ehbp1l1, Hspb2, Pdlim3, Fndc5, Nes, Dgkd, Fam107b, Plaur, Atp2b1,
Kifc3, Chrna1, Nppc, Col14a1, Arl6ip5, S2bpcox16, Rhobtb2, Mymk, Spry2, Syne3, Dll1, Cyth3, Tm6sf1, Gpc1, Eif4g1, Prkg1, Myl4, Ipo4, Tnnc1, Iffo1, Klhl21, Erbb3, Des, Fbxl22, Fhl1,
Prr32, Myoz2, Ldb3, Dmpk, Prmt2ip, Myom1, Dusp7, Gm20605, Mef2c, Dyrk2, Eno3, Barx2, Styxl2, Mylpf, Fitm1, Pvr, Ccn4, Fat1, Actc1, Myl6b, Vps37b, Rftn1, Klhl41, Tpm2, Spry1,
Wnt11, Limch1, Ccdc107, Rbm24, Srl, Cap2, Galnt4, Ctps1, Rhoj, Cacna1s, Spry4, Myf5, Chrnd, Irs1, Stc2, Pacsin1, Phldb2, Zfp275, Mustn1, Uso1, Slc7a5, Camkk1, Gm12896, Mef2d, Ccdc134,
Actn2, Gdnf, Serinc2, GM20388, Tubb6, Cdkn1a, Csrp3, Rragd, Cryab, Chst15, Acta2, Ppfia4, BC067074, Trim55, Hivep2, Gatm, Kcns3, Casq2, Thop1, Spred1, Ngfr, Tmem116, Sema6d, Mybpc1, Vars1,
Stk40, Pitx3, Mybbp1a, Ttn, Rpl28-ps1, Tuba4a, Hoxa10, Etv1, Myh3, Lrrtm3, Scrib, Frmpd1, Ache, Myog, Nexn, Ppard, Cdh15, Ank1, Lfng, Mypn, Tnnt1, Myod1, Tceal3, Myof, Obsl1,
Itga7, Srpk3, Chrng, Adgre5, P2ry1, Myo16, Tmem204, Stc1, Npnt, Klhl40, Tacc2, Thbs2, Pitx2, Pcbp4, Bcl6, Hrc, Sting1, Cox6a2, Pgs1, Rgmb, Ubash3b, Fbxo17, Gm10146, Bin1, Tmem100,
Lmod3, Tnnc2, Tnnt2, Lmcd1, Colq, Mybph, Ccnd1, Tnc, Dusp6, Has2, Slc7a6, Phlpp1, Fgfr1, Dner, Palld, Ca3, Macf1, Myl1, Acta1, Pxdc1, Traf4, Camk2n1, Neb, Plec, Mrpl37,
Cdk5r1, Lrrn1, Gm43110, Bex1, Trim54, Gm7993, Tmcc3, Ablim3, Sdk2, Myo18a, Megf10, Myc, Fabp5, Ccdc6, Myom3, Myo18b, E2f3, Smyd1, Ldlr, Nkd2, Ybx3, Irak1, Kremen1, Spred2, Atp1b4,
Il17b, Hic1, Zfp106, Atp2a1, Rapsn, Ror2, Sdad1, Gm6206, Cacna1h, Hjv, Myom2, Apela, Xirp1, Ryr1, Rassf3, Tnni1, Jph2, Hoxc10, Tceal7, Kif21b, Got1, Apobec2, Filip1, Gm28042, Trim72

Down-regulated or lower (250):
Slc13a1, Gm17174, Kcna4, Enpep, 4921528I07Rik, Pcdhb18, Blnk, Agtr1a, Unc93a, Stac, Mthfs, St8sia6, Chic1, Qrich2, Cldn10, 5730455P16Rik, Cryba4, 4930555G01Rik, Fat4, Slc5a10, Kcnc2, C3ar1, Klkb1, Greb1l, Arhgap20,
Rdh12, Dcst1, Papolg, Prdm9, Srsf12, Hoxc5, Slc1a7, Ccl21d, Nme7, H2-DMb2, Dlgap2, Homer2, Tox, Mgst1, Gm14752, Kynu, Trim6, Lmo3, Tbc1d2, Jchain, Gm57858, Vmn2r120, Slc6a17, Ralgapa2, Btg3,
Gpr156, Gm8356, Selenbp2, Il31ra, Crebl2, Zfp799, Abca12, Pid1, Tlr1, Zfp808, Gpr61, Gata5, Kctd1, Rbl2, Ms4a7, Gm5478, Apol10a, Olfml1, Grem1, Taok3, Gvin1, Smad9, Mybl1, Kif4-ps, Gm14735,
Scnn1b, Cass4, Gm44060, 1600014C10Rik, Rhpn2, Arnt2, Myocd, Cd244a, Marchf4, Epha7, Sall4, Nmbr, Vwa5a, Gm5987, Zfp182, Gstt3, Epha6, Crb1, Qpct, Kcnq2, Zfp874b, Pcsk2, Mill2, Foxp2, Peli3,
Decr2, Pramel12, Frmpd3, Lrrc8e, Slco1b2, Zfp157, Lin28a, Skida1, Efemp1, Slc26a4, Zfp300, Cxxc4, Col4a3, Ldc1, Gvin4, Hdac1-ps, H2-Q5, Slc16a5, Golph3l, Cfap74, Prokr2, Smim33, 1110059G10Rik, Ccl27a, Slc35f3,
Cdh7, Ccdc89, Sorcs3, Vmn2r-ps128, Grm4, Psmb11, Dsc1, C5ar1, Usp51, Letm2, Gpr85, Cep72, Hsd11b2, Tmprss7, Snx31, Dnajc12, Adarb2, Hr, Zpld1, Mturn, Ptgfr, Zic4, Prokr1, Siglecg, 1700030J22Rik,
Sim2, Anks1b, Intu, Grm2, Trpv1, Grm7, Sphkap, Dcaf12l2, Gimap5, Pcdhb13, Gm7961, Csn2, Gm10288, Slc39a8, Cbln2, Mdfic, Zfp764l1, Tlr5, Ift56, Gabrb1, Arhgef5, Dynlt1c, Maf, Hoxc4, Ccdc57,
Map6, Gm3667, Plppr5, Atf7ip2, Pcgf1, Gm15066, Napsa, Eapp, Phf11b, Dbp, Gm14569, Slc25a53, Krt86, Astl, Serpinb1a, Scn2b, Ndnf, Tyrp1, Rubcnl, Magi2, Rnf112, Ntsr1, Ankrd34b, Smco1, Ccdc30,
Gbp4, Trmt2b, Gdap1, Vmn2r38, Aasdh, Phyhipl, Aph1b, Brca2, Phf11c, Oas3, Usp27x, Robo3, Apol8, Pabpc4l, Fxyd3, Rad1, Gm13081, Pla2g4b, Ap3b2, Xlr4b, Gm6254, Bbs10, Aqp11, AI429214, Ptx3,
Slc60a2c, Phox2a, Slc10a2, Grk1, Adam4, Zscan4f, Gm5784, Cplane2, Mpo, Slc45a2, C2, Zmat4, Dusp15, Rhbdl3, Zfp503, Gm9979, Havcr2, St18, Acsm2, Kcnmb4, Fam227a, Trub1, Gm6541, Potefam3a, Tex15

Study: GSE110459
